Organism: Homo sapiens
Source: Enrichr library LINCS L1000 Chem Pert
Set type: genes differentially expressed after treatment with a drug or compound
Resource: https://clue.io/

Up-regulated or higher (202):
ATP6V1D, ACLY, CACNA1F, JAK3, NR3C1, DUSP1, BLTP1, CREG1, AKAP7, NUP188, C11orf71, GNB5, ANGEL2, CDKN2A, CIZ1, COL18A1, ARHGAP28, ADGRL4, APBA1, BLTP2, DBR1, CYP2C18, HFE, ZNF586, KLHL35,
SDHAF3, APBB2, OTUB1, EXOC7, PPP2R5D, MCOLN1, DHRS12, CNKSR1, DMTN, TADA3, PRCP, REX1BD, NPAS2, NPAS1, TAF7L, GNAI3, HLTF, ATP6V0E1, GPD2, DST, ERC2-IT1, XIST, LILRA6, BLNK, GTF2H3,
CA12, DNAH3, LIMCH1, COL1A1, TRIM2, FAS, FERMT2, BLOC1S1, ITPK1, FBXO42, CCDC144A, AMHR2, FUT1, EPS8L1, UCP3, MXI1, ITGB4, FOXC2, ACADL, TMEM158, H2AX, CORO1A, ST3GAL6, CNNM3, IL17RC,
HERC6, AGRN, COPS8, CPNE3, CALCRL, PLXND1, ZNF512B, C10orf95, FOSL2, C3orf36, OAT, GRTP1, ITM2B, SNX6, ZNF451, CCNA1, TGFBR2, ITPR2, MARF1, CD93, ALDOB, TCP10L3, MAP3K4, ARNT, GADD45A,
NR0B2, GRM1, LEPR, BATF, GNB1, TAF9B, PGM1, PROM1, FZD1, PLS1, ANXA7, MELK, CLTA, ITGB3, ESRRA, GHR, FAM53C, HLA-C, BNIP3, CHD5, CRH, POGLUT2, BRIP1, GNAI2, CD8B,
ELK1, HSP90AA1, PPIG, COPZ2, AHCYL2, KAZN, NR0B1, CCKBR, GLRB, LOC220594, XK, AURKA, STUM, BRD4, CDKN1C, AGPAT1, NUDCD3, EPHA3, STK10, HES1, JAM2, ITSN1, ATXN2L, NUDT21, ATP5MG,
TLL2, MTERF3, RETREG2, CCNA2, AKR1C2, EMG1, GOLGA1, PNLIPRP2, EDNRA, FZD4, PMPCA, MRPL33, CDO1, C1QB, BZW1, FAM135A, DUSP22, ADCK2, CHRDL1, ETV2, ZSCAN32, DKK3, RASA1, DIMT1, CMPK1,
C6orf62, CTNNA1, CD2BP2, CMAS, TGFB2, BTF3P11, DSG2, DYRK1A, IL1RN, NR2F6, COPS7B, HESX1, ABCA5, APOE, DNASE1L3, RARB, PAGR1, BAP1, CCDC59, DAP, FRMPD1, SLC11A2, CAPN9, CXCL3, ANGPTL4,
FBXL12, C1QA

Down-regulated or lower (146):
- AASDHPPT (aminoadipate-semialdehyde dehydrogenase-phosphopantetheinyl transferase)
- ACSBG1 (acyl-CoA synthetase bubblegum family member 1)
- ACTR2 (actin related protein 2)
- ACVR1 (activin A receptor type 1)
- ADAM12 (ADAM metallopeptidase domain 12)
- ADAMTS12 (ADAM metallopeptidase with thrombospondin type 1 motif 12)
- ADAMTS9 (ADAM metallopeptidase with thrombospondin type 1 motif 9)
- ADH5 (alcohol dehydrogenase 5 (class III), chi polypeptide)
- ADRA2B (adrenoceptor alpha 2B)
- ADRB3 (adrenoceptor beta 3)
- AGER (advanced glycosylation end-product specific receptor)
- AHSP (alpha hemoglobin stabilizing protein)
- AIMP2 (aminoacyl tRNA synthetase complex interacting multifunctional protein 2)
- ALDH1L1 (aldehyde dehydrogenase 1 family member L1)
- ALMS1 (ALMS1 centrosome and basal body associated protein)
- ALPP (alkaline phosphatase, placental)
- ALX3 (ALX homeobox 3)
- ALX4 (ALX homeobox 4)
- AMACR (alpha-methylacyl-CoA racemase)
- AMD1 (adenosylmethionine decarboxylase 1)
- ARHGAP25 (Rho GTPase activating protein 25)
- ARHGAP33 (Rho GTPase activating protein 33)
- ARHGEF12 (Rho guanine nucleotide exchange factor 12)
- ARID5B (AT-rich interaction domain 5B)
- ARL3 (ARF like GTPase 3)
- ASGR1 (asialoglycoprotein receptor 1)
- ATP5PO (ATP synthase peripheral stalk subunit OSCP)
- ATP6V1C1 (ATPase H+ transporting V1 subunit C1)
- ATP6V1D (ATPase H+ transporting V1 subunit D)
- ATP9A (ATPase phospholipid transporting 9A)
- B3GALT1 (beta-1,3-galactosyltransferase 1)
- BAHCC1 (BAH domain and coiled-coil containing 1)
- BHLHE40 (basic helix-loop-helix family member e40)
- BLK (BLK proto-oncogene, Src family tyrosine kinase)
- BOP1 (BOP1 ribosomal biogenesis factor)
- BPHL (biphenyl hydrolase like)
- CALY (calcyon neuron specific vesicular protein)
- CAMSAP1 (calmodulin regulated spectrin associated protein 1)
- CAMSAP2 (calmodulin regulated spectrin associated protein family member 2)
- CASKIN2 (CASK interacting protein 2)
- CASP6 (caspase 6)
- CBS (cystathionine beta-synthase)
- CD207 (CD207 molecule)
- CD6 (CD6 molecule)
- CDK5RAP3 (CDK5 regulatory subunit associated protein 3)
- CDV3 (CDV3 homolog)
- CDX1 (caudal type homeobox 1)
- CISD1 (CDGSH iron sulfur domain 1)
- CLEC7A (C-type lectin domain containing 7A)
- CMAHP (cytidine monophospho-N-acetylneuraminic acid hydroxylase, pseudogene)
- COG2 (component of oligomeric golgi complex 2)
- CRHR2 (corticotropin releasing hormone receptor 2)
- CROCC (ciliary rootlet coiled-coil, rootletin)
- CROCCP2 (CROCC pseudogene 2)
- CSPG5 (chondroitin sulfate proteoglycan 5)
- CYP2A7P1 (cytochrome P450 family 2 subfamily A member 7 pseudogene 1)
- CYP3A4 (cytochrome P450 family 3 subfamily A member 4)
- DAXX (death domain associated protein)
- DCLRE1B (DNA cross-link repair 1B)
- DDX3X (DEAD-box helicase 3 X-linked)
- DDX43 (DEAD-box helicase 43)
- DHX16 (DEAH-box helicase 16)
- DIP2C (DIP2 acetate--CoA ligase C (putative))
- DMAC2L (distal membrane arm assembly component 2 like)
- DNAI2 (dynein axonemal intermediate chain 2)
- DPP6 (dipeptidyl peptidase like 6)
- DPYSL3 (dihydropyrimidinase like 3)
- DTNA (dystrobrevin alpha)
- DYRK1B (dual specificity tyrosine phosphorylation regulated kinase 1B)
- EHBP1 (EH domain binding protein 1)
- EIF4A1 (eukaryotic translation initiation factor 4A1)
- EIF5A (eukaryotic translation initiation factor 5A)
- ENO2 (enolase 2)
- EPHA3 (EPH receptor A3)
- EPO (erythropoietin)
- EXOSC4 (exosome component 4)
- FAM149B1 (family with sequence similarity 149 member B1)
- FBN1 (fibrillin 1)
- FGA (fibrinogen alpha chain)
- FHL2 (four and a half LIM domains 2)
- FHL3 (four and a half LIM domains 3)
- FPGT (fucose-1-phosphate guanylyltransferase)
- FTSJ1 (FtsJ RNA 2'-O-methyltransferase 1)
- GAA (alpha glucosidase)
- GABRR2 (gamma-aminobutyric acid type A receptor subunit rho2)
- GPR137 (G protein-coupled receptor 137)
- H2AC8 (H2A clustered histone 8)
- H3C8 (H3 clustered histone 8)
- HAVCR1 (hepatitis A virus cellular receptor 1)
- HBB (hemoglobin subunit beta)
- HCN2 (hyperpolarization activated cyclic nucleotide gated potassium and sodium channel 2)
- HFE (homeostatic iron regulator)
- HLA-DMA (major histocompatibility complex, class II, DM alpha)
- HNRNPA3P1 (heterogeneous nuclear ribonucleoprotein A3 pseudogene 1)
- HRC (histidine rich calcium binding protein)
- HS3ST1 (heparan sulfate-glucosamine 3-sulfotransferase 1)
- HSP90AB1 (heat shock protein 90 alpha family class B member 1)
- HSPB1 (heat shock protein family B (small) member 1)
- IL1A (interleukin 1 alpha)
- IL4R (interleukin 4 receptor)
- JMJD6 (jumonji domain containing 6, arginine demethylase and lysine hydroxylase)
- JPT2 (Jupiter microtubule associated homolog 2)
- KCNK15 (potassium two pore domain channel subfamily K member 15)
- KDELR2 (KDEL endoplasmic reticulum protein retention receptor 2)
- KRT19P2 (keratin 19 pseudogene 2)
- KRTAP2-4 (keratin associated protein 2-4)
- LINC01565 (long independently transcribed non-coding RNA 1565)
- LPGAT1 (lysophosphatidylglycerol acyltransferase 1)
- LYRM1 (LYR motif containing 1)
- MAPKAPK2 (MAPK activated protein kinase 2)
- METRN (meteorin, glial cell differentiation regulator)
- MIER2 (MIER family member 2)
- MSH6 (mutS homolog 6)
- MTCL1 (microtubule crosslinking factor 1)
- NIPSNAP1 (nipsnap homolog 1)
- NOC2L (NOC2 like nucleolar associated transcriptional repressor)
- NOSIP (nitric oxide synthase interacting protein)
- NUS1P3 (NUS1 pseudogene 3)
- NUSAP1 (nucleolar and spindle associated protein 1)
- P3H2 (prolyl 3-hydroxylase 2)
- PCLAF (PCNA clamp associated factor)
- PCM1 (pericentriolar material 1)
- PGRMC1 (progesterone receptor membrane component 1)
- PIGC (phosphatidylinositol glycan anchor biosynthesis class C)
- PTPN1 (protein tyrosine phosphatase non-receptor type 1)
- PTPRF (protein tyrosine phosphatase receptor type F)
- PTPRJ (protein tyrosine phosphatase receptor type J)
- RAF1 (Raf-1 proto-oncogene, serine/threonine kinase)
- RBKS (ribokinase)
- RECK (reversion inducing cysteine rich protein with kazal motifs)
- RFX5 (regulatory factor X5)
- RPAP1 (RNA polymerase II associated protein 1)
- RUVBL1 (RuvB like AAA ATPase 1)
- SESN1 (sestrin 1)
- SGF29 (SAGA complex associated factor 29)
- SH3BP5 (SH3 domain binding protein 5)
- SLF2 (SMC5/6 complex localization factor 2)
- TCF3 (transcription factor 3)
- TMCO1 (transmembrane and coiled-coil domains 1)
- TMEM258 (transmembrane protein 258)
- TNPO2 (transportin 2)
- TOP2A (DNA topoisomerase II alpha)
- UBE2L6 (ubiquitin conjugating enzyme E2 L6)
- UBE3C (ubiquitin protein ligase E3C)
- URI1 (URI1 prefoldin like chaperone)
- VPS72 (vacuolar protein sorting 72 homolog)

Gene list: CPC012 A375 6H-vorinostat-10.0
